H4C9
Homo sapiens, CM4AI KOLF21J CRISPRi Gene Perturbation Atlas, Harmonizome

Up-regulated genes (218):
ABCA13, ABHD4, ADRB1, AGBL4, AKNAD1, ALPG, AMH, AMPD1, ANAPC7, ANKRD10, ANKRD17, ANKRD33, ANXA2R, APOA1, APPL1, ARSF, ATP10B, AZU1, BHLHE41, BIRC3, BLNK, BMP5, C13orf46, C15orf62, C19orf67,
C2orf72, C3orf22, C7orf78, CARF, CATSPERZ, CBX8, CCDC33, CCDC38, CCL5, CD6, CEBPD, CGN, CHMP3, CHST9, CNTROB, COL9A2, COLEC10, COX8C, CRX, CRYBB2, CSAG3, CST6, CTSH, CXCR2, CXCR5,
CYP2C19, DAND5, DGAT2L6, DGCR8, DLX5, DNAJC30, DNMT3L, DRICH1, ECM1, EDAR, ELAVL3, ELF4, EMCN, EN1, FABP6, FAM90A12, FBXL8, FBXO6, FGFBP1, FOS, FOXD1, FOXG1, FYN, GABRA1, GABRG1,
GCM1, GJA4, GJB5, GLTPD2, GNAT3, GP1BB, GPAT2, GPR137B, GPR149, GPR85, GPRC5B, GSTM5, HECW2, HLF, HMX1, IFI6, IGFBP1, IL11, IL1A, IL1R1, IL26, IL40, KHNYN, KIF4B, KIF6,
KLHL6, LCN2, LDHC, LENEP, LHX5, LOC124904542, LPA, LRRIQ4, LST1, MAFB, MARCOL, MBTPS2, MEIS2, MGMT, MIF4GD, MLIP, MLLT1, MMP12, MOCS1, MPO, MTTP, MYB, MYF6, MYH6, MZB1,
NACA2, NAPSA, NAT2, NDUFA2, NKPD1, NLRC3, NOX3, NPHS2, NPLOC4, NPPA, NSL1, NT5C3A, NUTM2D, NXPE2, NYAP2, OR2AJ1, OR9A2, OTOF, OTOP2, OTULIN, P2RY4, PANO1, PAPOLB, PARVB, PBOV1,
PCDHB9, PCDHGB6, PDE6C, PDE7B, PEAK3, PGA3, PHLDB2, POU6F2, PPP1R3F, PRDM12, PRH2, PRICKLE2, PRR18, PTH, PTK2, PTPN7, RAG1, RALB, RGS14, RHAG, RNF212B, ROPN1L, RSAD2, RSPH10B, RTP3,
S1PR1, SAMD5, SCN10A, SCNN1G, SERPINB2, SERPINB3, SFI1, SLC13A2, SLC30A4, SLC52A1, SLFN14, SMIM47, SMPX, SMU1, SNTN, SPAG8, SPATA3, SPATA31E1, SPATC1, SYNGR4, SYTL4, TAF7L, TAGAP, TAS2R30, TBX20,
THSD8, TMED10, TMEM100, TMEM45B, TMEM52B, TNC, TRAPPC2B, TSHZ1, TUBA8, UBE2U, USP12, VSTM1, WFDC8, WNT11, ZAN, ZBTB48, ZDHHC5, ZNF597
